LJP006 PC3 24H-GSK-1059615-0.12
Homo sapiens, Enrichr library LINCS L1000 Chem Pert

Set type: genes differentially expressed after treatment with a drug or compound
Resource: https://clue.io/

Up-regulated or higher (43):
- PTCH1 (patched 1)
- IGFBP6 (insulin like growth factor binding protein 6)
- CHGB (chromogranin B)
- TM4SF1 (transmembrane 4 L six family member 1)
- IGFBP7 (insulin like growth factor binding protein 7)
- PSD3 (pleckstrin and Sec7 domain containing 3)
- SST (somatostatin)
- PEG3 (paternally expressed 3)
- CD36 (CD36 molecule (CD36 blood group))
- SPAG16 (sperm associated antigen 16)
- SAT1 (spermidine/spermine N1-acetyltransferase 1)
- CEMIP (cell migration inducing hyaluronidase 1)
- CRIM1 (cysteine rich transmembrane BMP regulator 1)
- A2M (alpha-2-macroglobulin)
- SORBS1 (sorbin and SH3 domain containing 1)
- APLP2 (amyloid beta precursor like protein 2)
- TSC22D1 (TSC22 domain family member 1)
- COQ8A (coenzyme Q8A)
- TNFRSF21 (TNF receptor superfamily member 21)
- TIMP1 (TIMP metallopeptidase inhibitor 1)
- LDLR (low density lipoprotein receptor)
- SORBS2 (sorbin and SH3 domain containing 2)
- GLUL (glutamate-ammonia ligase)
- SLC39A4 (solute carrier family 39 member 4)
- OBSL1 (obscurin like cytoskeletal adaptor 1)
- TNS3 (tensin 3)
- CLIC5 (CLIC family member 5)
- DLK1 (delta like non-canonical Notch ligand 1)
- TXNIP (thioredoxin interacting protein)
- EAPP (E2F associated phosphoprotein)
- DKK1 (dickkopf Wnt signaling pathway inhibitor 1)
- LGALS3BP (galectin 3 binding protein)
- SORL1 (sortilin related receptor 1)
- USP6NL (USP6 N-terminal like)
- NEUROD1 (neuronal differentiation 1)
- KCNN4 (potassium calcium-activated channel subfamily N member 4)
- APOD (apolipoprotein D)
- PTX3 (pentraxin 3)
- LGALS3 (galectin 3)
- STAT3 (signal transducer and activator of transcription 3)
- SCG2 (secretogranin II)
- PLA2G2A (phospholipase A2 group IIA)
- CLU (clusterin)

Down-regulated or lower (37):
ABCC5, ACKR3, ADM, AEBP1, CA12, CCDC86, CCL18, CD24, CD48, CDH3, CHN1, CXCL8, CXCR4, DCPH1, EVI2A, GFOD1, GJA1, GNA15, HBB, IGHD, IL1R2, KRT6B, LCP1, NHERF1, PRAME,
PTHLH, RALA, RGS1, SERPINB3, SGK1, SPRR1A, STC1, STC2, TCN1, TMEM45A, UCHL1, VAV3
